Genes Up-Regulated In HD Grade 0 Markers In Human Frontal Lobe BA4 (HG-U133B) GSE3790
Homo sapiens, Enrichr library HDSigDB Human 2021

Study: GSE3790
Set type: gene signatures collected for Huntington's disease research
Resource: https://www.hdinhd.org/

Genes (22):
NXF3, TMEM116, COL6A6, ZNF597, IGSF5, PSPH, GJC1, PKHD1, RASSF6, PRR5L, EBF3, FAM217A, BACH1, ELF3, CLEC2D, GATA5, CEP152, TMPO, STYX, ARHGEF12, CD244, LRRFIP2
